# West Nile Monocyte-Derived Dendritic GSE136342 2

Organism: Homo sapiens
Source: Enrichr library RNAseq Automatic GEO Signatures Human
Set type: genes differentially expressed between conditions of a GEO RNA-seq study

Up-regulated or higher (250):
ADAMTSL4, ADAR, AGPAT3, AIDA, AIM2, ANXA2R, APOBEC3A, APOBEC3G, APOL1, APOL6, ARHGAP27, ATF5, AXL, AZI2, BARD1, BATF2, BATF3, BAZ1A, BCL2L14, BLVRA, BLZF1, BRIP1, C21orf91, CALHM6, CALM1,
CARD16, CASP1, CBR1, CCL17, CCL5, CCL8, CCNG2, CCR1, CD274, CD38, CD40, CD80, CERKL, CFB, CFLAR, CGAS, CHMP5, CISH, CMPK2, CMTM6, CNP, CSF2RB, CSRNP1, CXCL10, CXCL11,
CXCL9, CXCR2P1, DDX60, DDX60L, DEFB1, DENND1B, DHX58, DTX3L, DUOX1, DYNLT1, EHD4, EIF2AK2, EPHB2, EPSTI1, ETV7, FPR3, FXYD6, GBP1, GBP1P1, GBP3, GBP4, GBP5, GCH1, GMPR, GNB4,
GPR180, HELZ2, HERC5, HERC6, HESX1, HLA-F, HSH2D, IFI16, IFI27, IFI35, IFI44, IFI44L, IFI6, IFIH1, IFIT1, IFIT2, IFIT3, IFIT5, IFITM1, IFITM2, IFITM3, IFNA1, IFNA13, IFNA22P, IFNA8,
IFNB1, IFNW1, IL10RA, IL15RA, IL4I1, IRF1, IRF5, IRF7, IRF9, ISG15, ISG20, ITPRIPL2, JAK2, JUP, KARS1, KCTD14, KIAA0040, KIAA1671, KLF6, KRR1, LAG3, LAP3, LGALS3BP, LILRB1, LILRB4,
LY6E, LYSMD2, MAN1C1, MAP2K6, MASTL, MCOLN2, MOV10, MT2A, MVB12A, MVB12B, MX1, MX2, MYD88, N4BP1, NAGK, NCOA7, NET1, NEXN, NIBAN1, NLRC5, NMI, NOPCHAP1, NT5C3A, NT5C3AP1, NUPR1,
OAS1, OAS2, OAS3, OASL, OPTN, OSBPL1A, PALLD, PARP14, PARP9, PDGFRL, PFKP, PHACTR4, PHF11, PLSCR1, PML, PNPT1, PPA1, PPFIBP2, PPM1K, PSMB9, PSME2, RAB8A, RABGAP1L, RBMS2, RERE,
RIGI, RMI2, RNF19B, RNF213, RSAD2, RTCB, RTP4, RUMY1, RUMY4, RUNX3, SAMD9, SAMD9L, SCIMP, SECTM1, SEMA4D, SERPING1, SHFL, SIGLEC1, SIGLEC14, SLAMF1, SLC25A28, SLC27A3, SOCS1, SOCS2, SP100,
SP110, SP140, SPAG5, SPATS2L, SPINT2, SPN, SPTLC2, SRGAP2, SRGAP2B, SRGAP2C, SSB, STAT1, STAT2, STAT3, STIMATE, STOM, TAP1, TAP2, TDRD7, TENT5A, TGM1, THEMIS2, TINF2, TLE5, TLR3,
TMEM106A, TMEM268, TNFSF10, TOR1B, TRAFD1, TRANK1, TRIL, TRIM21, TRIM22, TRIM25, TRIM26, TRIM31, TRIM34, TRIM5, UBA7, UBE2L6, UBE2Z, UBL3, UNC93B1, USP18, VAMP5, XAF1, XRN1, ZBP1, ZNFX1

Down-regulated or lower (250):
TRIAP1, CLDN12, RMDN2, HHEX, LYSET, ERCC8, EVI2B, LRRC23, MSMO1, HBS1L, INSR, TSEN2, EPRS1, ZNF772, SLC12A2, ENO3, RPGR, AKR1C3, PARPBP, FOCAD, PEX2, COA3, EIF3L, PHAX, MORF4L1,
MEIKIN, SH3BP5, ATP5PB, MCEE, INSIG1, LYRM7, ECE2, HMGCS1, KIF22, IMPDH2, NDUFB9, TATDN1, CFAP68, TMEM138, CD36, NBPF25P, FADS1, SC5D, ALDH3A2, SRSF6, NPM1, TSC22D1, SQSTM1, DOK3, TIMM21,
GABPB2, HACD3, GNPTAB, CZIB, SDCBP, TDP2, LDHB, PCM1, EEF1E1, DCAF13, AKR1A1, TRPM7, SLC16A10, LTA4H, SGK1, SAR1A, ATP5MC1, TMEM254, ARF4, HMGCR, CHI3L1, BORA, DDB1, CACUL1, BCAS2,
HLTF, DPYD, SGMS2, DUSP10, TRIM54, IL24, SLC16A6, JMY, SLC16A1, OSTC, ARHGDIB, BTF3L4, CDK13, ALKBH2, TXN2, AC006116.14, GGCT, CRIM1, NUDT5, SF3B5, TMEM14C, CLMN, BOD1, CALU, LYSMD1,
TNFSF14, TMEM41B, IFNGR1, DPCD, UQCRC2, LPAR6, CCT6A2P, APIP, HIBADH, BLMH, PIK3CB, CCDC126, CYB5A, NMB, HAT1, GCLC, FIS1, KLHL24, ZSWIM7, TTC8, ZBED11, PRDX1, COMMD3, PIR, MRFAP1L1,
ADGRE4P, NDUFS1, MRPS7, DSN1, PNKD, HILPDA, H2AZ1, PDE12, CYP1B1, PTGR1, ASCC1, TNFRSF1B, MITF, GMNN, FH, GFM2, SEC22B, SLC25A5, TTC33, MRRF, PSMD10, ECHDC1, SRP72, ARNT, MRS2,
PLIN2, PTPN22, TFB2M, ANKRD28, PTTG1, DYNC2LI1, ZNF222, TIMM10, NIF3L1, NPL, RIOK2, MTIF3, ABCA5, RP11-1035H13.3, CDK5RAP2, CA2, PCYOX1, AK1, COMMD9, ADK, PAPSS1, TMEM115, INIP, ACAT2, EIF4A2,
ORC5, MORF4L2, TDRD6, DNAJC28, GON7, CDC40, IDI1, ATP6V1D, QPCTL, WDPCP, TRAPPC2L, EVI2A, CETN2, LZTFL1, TIPE2, SHLD2P3, DUSP7, HMGB1, MAPRE2, PSD3, RAD51C, CYP27A1, PDLIM1P4, SPATA7, C2orf76,
TMEM38B, ACOX2, SLC25A26, TRIM33, CLCN3, SRGAP1, COX14, TTC1, MGST1, WDR12, SERINC5, OSBPL8, ATP6V1C1, NCOA4, TBL1XR1, COMMD3-BMI1, MEA1, SDHB, ECD, IL22RA2, UCHL3, KAT8, ERI3, MRPS35, THYN1,
RAMAC, SLC38A6, CAPN7, LYPLAL1, SLC37A2, GINS1, COPS8, IFT46, SMYD4, EXOSC5, GLIPR1, NARS1, POP5, TMEM14B, CYB5D2, APEX1, DNAJB9, FAM13B, ZNF182, ZNF664, NUMB, DTWD1, ARL17A, MORN2, CEP162

Study: GSE136342
